# AD-16-HL96_10uM (part 1 of 2)

Organism: Homo sapiens
Source: Harmonizome dataset NIBR DRUG-seq U2OS MoA Box Gene Expression Profiles
Set type: drug perturbation
Association: gene-drug perturbation associations by differential expression of gene following drug perturbation
Measurement: gene expression by RNA-seq

Dose=10uM, Nannocystin A, Elongation factor 1 alpha 1 inhibitor targeting EEF1A1 (Novartis, 132087316)

Increased expression (2793):
CD300LB IGFBP1 SLC3A2 ADH1C UBC TERT ATF4 TKTL1 SQSTM1 MUC2 UPP1 CD300A TRIP6 ENAM EGR4 FAM110A ATP6V0B PUF60 HLA-A PLD6 BATF DHRS2 SEMA4A EIF1 OTOP2
PIM3 IL32 HRH3 ERVW-1 IRGM GET4 NR1D1 NFKBIA ALLC SCN4A RNF39 APOBEC3B C6orf58 AIMP2 PRR20G ADGRA1 STMN4 HLA-B NEURL3 RBM4 PGA3 TNF EMP3 CXCL8 EGR2
SNAPC1 PXDNL OSER1 TNFRSF12A SELENOM MYH7 NFKB2 HLA-E PPIF PPP1R15A AUP1 FOSB RAMP3 PER1 RNASEK SYT4 EIF5 SH2D4B RELB SCG2 SNX8 IER2 CIART RNF114 SERTAD1
SPHK1 DNAH17 NFKBIE SLC16A6 CAMKV FRG2 ACTN2 BUD31 SRRT CSF3 NFKBIB DDIT3 WBP2 SLC12A7 DAGLB CXCL3 EGFL7 PHLDA2 TMBIM6 RNF223 TFE3 ITGAM ILK MAFF VGF
TOMM34 CREB3L4 BEST4 CHRNB2 ZFAND3 USP36 SAP30BP TMEM205 JMJD6 SETX ARFGAP1 MTMR14 ANO9 KLRC3 CLIC1 TUFT1 TNFAIP3 BEX2 HSD17B4 HHATL GDPD5 LIN37 IL1A PNPLA2 RNF10
ARF4 RERGL SMPD3 RNASE7 MYH6 BCR PSMC4 PIP4P1 SLC22A1 DNAH3 SLC6A3 DNAH10 DHX9 BAG1 RASA4B CPNE1 UTS2B PCID2 ZFAND2A TRAF1 LGALS3 POTEJ LRRC37B EWSR1 FSTL4
NR1H4 CLCNKA UBAP1 ATP6V0C BTBD17 PEA15 IL23A CSNK1D NOL4 MAP2K3 RNF115 FAM53C ENO3 AP5Z1 LTAP1 AKAP8L SYNGR2 INSC CLVS1 NFKB1 NXF1 SRSF7 STRN4 COLEC11 PPARGC1A
ZNF655 PSME2 SRSF3 UBXN1 YY1AP1 CYSTM1 CLU CYTH2 TEF KRT7 TOM1 NGFR CPA2 GCNA FOSL1 MAFG PRMT1 USP22 PLK5 TRA2B NOSIP MCL1 FOS YBX3 COL11A2
ERO1B DCDC2C UNCX HPS4 DPF2 EPHA2 SERF2 PTGS2 PFN1 TCEAL7 MYL12A EMC9 TNIP1 CHGA RSRC2 SLC25A21 SLC20A1 TRPV3 CSRNP1 EIF2B2 LY6K TSPAN2 ADNP2 SYP DDX10
CD59 SLC25A25 SLC39A1 STX3 MAD2L1BP RBM39 RRP12 YIF1A APLF VCX2 BHLHE41 SLC38A1 SCAMP3 MPV17 RBM42 RNF181 SLC25A22 GPN2 GRINA IL11 SERINC3 ACIN1 NASP CREB5 NANS
DISP3 RYR2 TAF1D RBM5 ALOXE3 TMEM198 ABL2 POMZP3 RHBDD3 RHBDD2 VASP CARTPT SYS1 PLA2G4C JUN RAB13 ATP6V1D OAZ2 CSNK2B PTPMT1 MYL12B ATG3 GPANK1 TEX10 NPPB
CPEB1 RELT B2M DMD DDX39A DNAI1 SF3A1 OPTN BRD2 RAB32 UBB OVGP1 ARC ICAM1 BIK PITPNB MYO5B TSPYL2 ARL14 RAET1L LSR TARDBP GADD45A PIP5K1A CDC37
PIK3R6 PSMD7 ZYX ARL14EPL TRPM2 KIFC3 METTL22 LGALS8 DDX39B CUTA SLC30A1 CIAO2B PNO1 RND1 DNTTIP1 UBE2D3 LAMP1 ZBTB17 MED15 PRR14 MFGE8 BAZ2A CCDC174 CNBP BAIAP2
SYT5 HPX FSTL3 LUC7L HGS NDRG1 GALE RBM8A TENT5B ZNF410 CHKA VCL AEN FLCN PIH1D1 NTMT1 SLC9A9 CCNL1 ZNF555 HPS1 TMEM151B GPN1 CEP95 GRHL1 POFUT2
GDI1 PPY ATP5PB MIGA2 GPR176 N4BP3 FOXJ2 ARRDC4 TXNL1 BCL3 MTCH2 RHOB ZNF207 PSMD8 CA2 NOXO1 DYNC1LI1 TSG101 RBP5 WASF2 EIF4A2 FGF1 NPY1R HEXA NSMCE2
MED13 AREG IL6 MAPK10 UFD1 CPNE9 VPS11 EGR1 HNRNPH1 HLA-C DAND5 GTPBP1 TCF25 NBR1 ARID5A KRT80 UTP3 ARL9 WHAMM PCMT1 CDIP1 POLR3C ATXN2 PRKAB1 PDPR
CLCN7 ZPR1 SCRT1 HDAC5 MAP1LC3B GTF2H1 YIPF3 UNC13D SPTBN1 DIAPH1 GCAT FRG2C CCNB1IP1 PLEC LAMB3 SCAF1 ACD PER2 BCL11B SBNO2 TNPO2 KLF10 SACK1G APLP2 CYLD
ARL8B CREBRF NLRP4 ARFGAP2 YPEL5 MMP19 RNMT PDCD6IP ZNF622 IRF1 DCAF7 TPO PTX3 WDR73 EP300 BIRC3 IKBKE CYTH4 HNRNPH3 SDC4 SYNGAP1 CLTB ERCC1 ILKAP ZSWIM8
TNFRSF10B MRPL21 CYFIP1 ZC3H12A UPK3BL1 WDR45B CFAP69 PLIN5 GET3 GOLGB1 DERL1 TJAP1 AHCYL1 IFRD1 TAF4B CRB3 TGIF2 TNFRSF9 FAM151B TCN2 IFRD2 CHGB SRSF10 NAPSA DDC
PTBP1 EPCAM KRT18 ZNF16 PRDM16 KLF15 PLIN2 IL34 SNAP29 PARVA MUC12 DAZAP2 FNTA FBXO38 GBP2 KIAA1191 SYNE1 DRC10 ANKRD54 TXNIP SAP18 FUBP1 ATP8B3 NISCH GRSF1
CYB5R1 SF3B1 PSMD4 TBC1D10A EIF3J HSPA14 SMURF1 RBX1 COL12A1 VSTM1 CLDN6 CGRRF1 WASHC2A PSMD6 EIF2B5 GOLGA2 DAPK3 LACC1 DCAF8 ZNF844 PSMD9 MYSM1 FNIP1 ACKR4 AKAP8
RNF5 PHKG2 GOLGA7B KIRREL1 ANKHD1-EIF4EBP3 NOP58 FXR2 AKIRIN1 PPP1R2 CD164 AJUBA DCP1A PILRA COPS3 CCL4L2 GDAP1L1 HUS1 POLR1D GPS2 UAP1L1 HID1 KAT5 PQBP1 TUBB2A B3GNT5
SNAPC4 HBP1 ARG2 LANCL2 CLCN6 RPS6KB2 CHMP2B RPRD2 CCDC181 BUB1B-PAK6 OTUD5 SUPT6H HMGXB3 DDX56 ATG4D SEC14L2 PARD3 ADM SAAL1 NOTCH2NLC EHD1 BDP1 NFKBIL1 TPM2 ETNK1
SNX1 POLR2C PTHLH DUSP2 YIPF6 ZNF316 CLN6 AFF4 MMADHC ATP6V0D1 SYF2 LSMEM1 PHF24 CTNNAL1 COXFA4L3 PIK3IP1 AKT1S1 WDR25 PER3 CGGBP1 PNRC1 EID2 SERPINA1 UNK BZW2
PSEN1 ATP6V1G1 CTNNBL1 USP21 CYP4F3 GABARAPL1 AGO1 SARNP CHD4 SIRT7 EIF3M ZMIZ2 NFYC PPP6R3 SPAG9 CCL20 TAF13 RRAD HIF1A CSRP1 TMEM225B TBX4 SAE1 PSMD11 YAF2
PINLYP SCYL1 BCAS3 COL17A1 SLU7 CD163L1 ATP6V1H THUMPD2 UBALD1 GMNN AACS OSBPL2 ATG13 HSPBAP1 SFPQ STK40 ZFP36 CPSF7 RMC1 MUC5AC RFXANK LHFPL3 RNF167 GPBP1L1 RPL10L
SLCO1B1 OSBP2 RBM22 CNOT1 HAUS2 GNS MEPCE CCNH PLK3 NAT8 RUNDC3A CBLL1 CFAP20 SETD5 ANKLE2 KHDRBS3 CDK7 ALPK3 ARID4B KDM5A TRIM47 GOSR2 ZNF383 DGUOK ZNF433
FKBP6 MYH2 B3GALNT2 ESF1 NID1 SAMD8 GALR2 CDO1 EML2 VAV1 PGAP1 PHF23 UVRAG ATG12 GPATCH8 CELF1 KCMF1 SRP68 CDC14A SLC39A9 KLF11 PGF TPSG1 ARVCF SLAMF7
ZFPM1 CD83 CHIC2 ZFYVE27 RANBP10 KDM4C SNAI1 RASSF1 PSMD14 ETV7 NUFIP1 NAPG YPEL4 UBAP2 FAM91A1 SP2 BCL10 PARL TXNL4B RFPL4A CCDC97 CA8 KDM5C MRRF IQGAP2
DCTN5 NCKAP5L LPIN2 PEX16 GPR137B PTGES3L-AARSD1 AVPI1 DNAJA2 PLEKHO2 UTP4 SUPT7L KDM6B LBX2 RCN1 RFPL4AL1 CSF1 DRD2 GLS2 PATL1 MSANTD3 NR1H2 NAIF1 DPM1 TTC38 BCKDHA
SF1 PDLIM5 NKIRAS2 NRIP3 HMOX1 SIK3 SIRT6 ATF6 SLC2A3 GNL2 SMNDC1 DGAT2 ABCB1 HCN1 CCDC121 RIOK3 CFAP53 NDUFA6 CDC42EP1 GALNS IL6ST HSF2 PHACTR4 TIFA ATP9B
MED29 ZBTB40 REL NCOA3 CTSS SPRED3 PRPF38B NOP53 VTA1 CSAG3 PPP1R18 HMGCS1 CWC25 LMAN2L DELE1 ZNF707 CLK4 TIMM44 CPLX1 MAGEB2 CRELD1 AP3B2 WIZ CDCA8 IFT57
ZNF689 GLIPR1 TOR1B KPNA6 GGA2 COPA ZNF764 ZNF669 COX19 PI4K2A EPC1 BTG3 EMC7 ITM2B SHBG NOTCH2 DLG5 GPR3 CEP76 UTP14A BZW1 HDAC9 CBARP TMEM190 INO80
TRIP4 GPR108 AGPAT1 PHF21B PPP2R3C ZNF436 PRKRIP1 TAOK1 KLF2 CNOT12 ATF7IP KDM5B IMP4 TPX2 COX17 FN1 NKAPD1 KDSR APOBEC3A_B CALN1 PGRMC1 SRF THAP1 GLRX3 EIF3L
TATDN1 RHBDF1 MAP3K14 EDC3 DSCAM NTNG2 C1orf50 TTC9B SLC9D1 CCDC50 ZNF165 RPF1 GMEB2 TRPV2 ZKSCAN1 DAD1 TTC21A TRAFD1 COL26A1 ENSA LOC102724023 EFNA1 EYA3 NBAS SLC9A8
CTSA RNF121 CUX1 COL28A1 FEM1C TEPSIN IPPK HELQ IFT52 ABCG2 TMEM86A ZMAT4 ARID3B ZNF697 AAMDC FIP1L1 YIPF4 SRSF2 KLRC2 SARM1 PLGLB2 LETM2 GABBR1 RNASE1 MAPK8IP2
NPIPB7 EIF1B OSGIN1 MAX KDM7A PRDM11 VIPR1 SEPSECS QTRT2 ZKSCAN5 SDSL BRD9 KATNA1 SPNS2 DUSP12 BCAS2 TM2D1 ATF3 HNRNPC SRRM2 ARCN1 CDV3 SBDS GYS1 MRPS18A
EIF4A3 MED12 WSB1 CSNK2A2 UBALD2 TMEM59 APBB3 SUPV3L1 ODR4 OGA GPRC5C UBE2E1 PSPC1 NOTCH1 SON NMT1 IKZF5 YTHDF2 SLC30A7 ADAMTS17 SCRN1 AFTPH NPC1 PHTF1 NRBP1
FAM167A HMG20A FAM222A NOL7 EIF4G2 COQ6 SLC31A2 RAB3GAP1 KIAA1671 ACOT9 PLIN3 TSC22D1 RIMS2 FXYD2 MLH1 ZNF57 COQ5 ZNF134 XAGE5 DOHH C5orf34 ITPR2 DNAJB5 ZNF221 ACTC1
CRY2 CIRBP SCAND1 MPC2 VPS35L CYP1A1 MAFK SRSF11 TINCR HOOK2 PCSK7 PPP1R11 IGF2R RAB1B COPB1 CNOT10 EMC3 MIER1 TERF2IP SELENOS ABCD4 UBE2Q1 TTC27 RLF PPFIBP2
PDRG1 NEMF HMMR YTHDF1 SLC25A17 DNAJB2 PIEZO1 SEC61G MRPL47 RSPH1 EIF3G NEK1 TMPRSS9 PARP8 SLC41A2 EXOSC10 PTPRH RRAGB PPP1R2B DDX43 PPA1 BRIX1 PIGT NDUFAF2 HELZ
ALS2 BUB1 IRF3 ELL NUMB IWS1 WASHC2C RRP8 SEC14L5 VXN FGFR1 AASS IL4I1 UBE2A GDF15 INTS12 NECAP2 FBRS PEX19 UTP6 UBXN7 BRAF TRMO ZNF296 PCNP
PRKAA1 PUM1 NUP98 SDHD SRP72 CCND2 PIAS3 NCOR1 EIF3H XPA CRABP2 FTL LAMA2 SLC12A4 ATG101 SRSF4 C11orf58 MTHFR RARG RFWD3 IFI30 CYP4F2 SEC23B ZNFX1 EFNA3
MBD1 RDH11 EIF5A2 TP53RK TAPBP GDAP1 PI4KA PITHD1 SEC11C BUD23 INO80D RRP9 ZNF557 POLR3D PPP6C PIN4 DNAJB12 BNIP3 SUGP1 SMTN TMX2 ABCA13 TFG PPP2CB PPP1R10
CARD10 UROD CCNT2 PIBF1 LRWD1 NUP35 DHX8 NSUN6 COL5A3 RRAGC CD22 TMEM79 KHDRBS1 GNGT1 GOLT1A RPF2 ZNF335 UTP18 TMEM161B ENTR1 ABCC9 BDKRB1 SMG7 SLFN12 RAB10
TMEM14C PDLIM2 HLA-G B4GALT3 ZNF582 CSPP1 NEURL2 AGFG1 DDX27 SLC6A8 TAF1A YME1L1 BAIAP2L1 NAALAD2 ZNF609 TLK2 BAZ1A RELL2 TCF21 MBD6 CHTOP TDRP SDCBP MUS81 EAF1
ING1 BMP2 MS4A4A DDX19B YJU2 ALKBH1 CTTNBP2NL ATAD2B BBS7 KAT7 ZNF773 MAU2 RDH12 ERN1 SMAP1 DDX5 PLXDC1 GPHRA OTUB1 TFPT KIAA0753 PRKCG ST7L TAF2 PHF8
UBQLN1 SCYL2 TRA2A AP3D1 GPATCH4 PTBP2 BAG3 ATAD3B LYG1 PAEP NDUFAF5 GUCA1B RIMKLB POGZ SLC25A5 FBXO7 YTHDF3 GNL1 GHITM REXO5 ZFYVE1 MLF1 BUB3 DNAJC25 ZFYVE26
MBD4 BTAF1 SEC61A2 MCFD2 HCFC2 FAM168B RARA TOR1AIP2 CRISPLD2 ALAS1 RPS6KA1 RNASEH2A LPXN MTMR3 TSR2 WWP2 UBE2Z RP9 TANK ASXL1 PLEKHM1 HDIP1 LRPPRC HBA2 ERCC2
ATG2A ZDHHC4 STX5 POLG2 SLC30A3 C12orf60 HSPA4 HLA-F ADPRHL1 PRH1 NEK9 TMCO1 MRNIP ZMYM5 TP53BP1 GORASP2 SNRPB2 TBC1D22B CTNS RBM48 RIOK2 MTRF1L CELSR3 TBCE TMEM151A
IRAK2 STK26 WBP11 KLHL36 MTCH1 SLC43A2 GPR137 RGPD5 ELF3 FBXO28 ARF6 ZFR ZNF79 MIER3 TGM4 MARK2 VRK2 SIRT1 TTC12 M6PR PARP11 CDKN2AIP SLIT2 NUP188 S100A13
TMEM167B RNF25 DCAF10 TAMM41 MAPK8 SMCR8 C6orf89 GPATCH3 SAT2 ZNF776 TMEM185B NOL6 ACER3 LSM3 RPRD1B FAM117A MAOA KPNA1 NOAZFP FRG1 ALG5 LPGAT1 TM7SF2 SMIM7 NDC80
TBL2 KPNA2 PIGA CPEB4 KLHL24 NBPF10 BRSK1 FAN1 DDAH2 STK17A PTGS1 VPS13B LSM12 TPP2 RPN2 CMTM6 KDM3A IGF2BP2 ARRDC3 CRY1 CLINT1 PRPF40B LYST FYRD1 LIG4
RBM14-RBM4 PHF1 ITSN1 CCNL2 BORCS7 TOE1 TIMM23B PSMA5 IGHMBP2 DEDD2 UBE2D1 PTCD3 KIF5B DUSP3 BROX SH3GL2 CCDC81 SCAF8 DUSP10 WDR26 SLC6A13 ATRIP RINT1 VAPA NATD1
AKAP9 ATP6V0A2 AP1G1 THAP9 PPP1R35 SLC2A6 PICK1 PDP2 VCPKMT THADA ARMH3 PRKAB2 GPR146 POPDC2 TEP1 RDH8 HPS5 TAGLN GGT7 YTHDC2 CHRNB1 SERPINB8 DESI2 SLC26A11 RNF145
DNTTIP2 CLHC1 MED27 CNN1 FAM86B2 AGA COPB2 TESK2 CDK12 RNF185 FBXL20 GOLGA4 OTUD7B LINS1 TNKS COQ10B ATP6V0E1 ZC3H11A RERG C8orf33 ZNF350 CNST LNX2 ELOVL4 CPEB2
RBPJ IP6K1 STK11IP LRCH2 TRMT44 RFC2 CTR9 BTBD1 TUT7 TERF1 MDC1 ARHGEF12 ZNF101 HSPA9 TAX1BP1 ASMTL TTLL3 STRIP1 DOLPP1 DUSP8 YRDC HNRNPK WDR45 PRNP MFSD1
DR1 AGPAT5 RYBP CHMP1B RNF40 CFAP58 BRF2 MCCC1 FAM161B GMPR ANKRD17 NFRKB COPS5 CDC23 BCAR1 SAV1 SETDB1 ABTB2 COL27A1 STX1A NFAT5 PDCD11 FAM204A HIVEP1 STX11
HIKESHI OSBPL9 CHMP5 CRKL USP11 SH2B3 DRG2 CGB2 BCLAF1 ZNF629 ARFGEF2 UBR1 PLA2G6 RPAP2 DENND3 RHOV RAB3IL1 MEF2D CCNK SORBS1 GRIK5 ZNF550 NDUFAF1 TICAM1 GRN
UTP15 SUCLG1 PSMG2 ZBTB21 SCN3A RAB9A SNX16 RPL26L1 CAAP1 BBS1 SEC31A MECP2 SCFD1 PAG1 FBXO22 PBDC1 MNAT1 WDR35 FBXW8 DCUN1D5 RPL4 BFAR FBXL12 MRPS31 KRABD3
TIMMDC1 KIAA1586 RBM10 ARHGAP10 ACAP3 PANX1 NSA2 DDX1 NVL COLQ GLP2R FNBP4 UBIAD1 NECTIN4 CDKL3 CD82 ZNF568 CHORDC1 SAMD4A KDM6A OPN3 NELFA XRCC4 CEP164 POLDIP3
SLC49A4 NGLY1 MXI1 GORAB TMEM80 ZNF480 TRMT10B SRL NR0B1 RORA CHMP4C TUT1 RAD9A MAL2 CRYBB2 WIPF2 UBA2 FERMT2 SYNRG GMFB RCC1L PKN2 FAM174A WDR83 BLZF1
RAMACL HSPA2 TRMT11 COPS4 DDA1 TRAPPC6B SDCBP2 CHURC1-FNTB CCNDBP1 SLC16A9 DIAPH3 ZKSCAN3 PICALM UTRN STT3B PLEKHB2 FAM193A WBP4 TSLIG2 PSCA NR4A3 CACUL1 MRPL10 TSPYL1 COPS2
ABHD2 CARD6 DXO NLGN3 SAR1A RASGEF1C CCNB3 MITD1 SPAG1 EIF2B4 WAC UBXN4 BMP2K GGA1 PLOD3 VPS37B SLC4A5 ECD SLC45A3 STAT5A DUT-AS1 DNAJC2 SLC7A6OS LAMTOR3 SLC38A7
ABAT SKP1 SUDS3 ZBTB10 MTMR10 ERP44 AATF LUZP1 ZNF200 RNGTT MORC3 CCZ1B SREK1 STXBP5L ZNF426 DMAC2 SNW1 NEMP1 NAA60 KIDINS220 R3HDM4 ACHE MAST2 SPRTN PEX7
PVR ALDH9A1 KCTD9 FAM133B MAP7D1 RSRP1 MSANTD3-TMEFF1 GSTM3 NUP54 DDX42 NR1D2 HOXA5 ZNF461 MRPL51 GDNF APOM ZC3H15 TENT2 APH1A SUPT4H1 EFHC1 SYN1 RNF6 SRSF8 AAGAB
VAMP7 TET3 SPTLC1 CCDC90B STK10 RXRB ATG14 TATDN2 TIPRL SRSF1 LZTFL1 CCL4 EOGT SENP2 FAT3 REV3L BRINP1 OOEP ESCO1 CDK10 CNOT11 STK16 PDE12 HINFP ZNF473
CES2 RETREG3 ZFP41 NT5C2 EIF4B RC3H2 SAMD4B ESCO2 ZNF217 PRPF39 MAP3K9 RUBCN KIN HSPB8 DYNC1LI2 NFATC1 BET1 DMAP1 ANAPC7 SNAP23 MTMR9 POMP DMXL1 GCH1 PPID
ZSWIM4 TAF9 AMFR CLEC1B ATP1A4 CERS6 ZNF222 PNPO AZIN2 NDFIP2 TBC1D15 VAMP2 ZRANB2 INTS6 FZD6 GOLGA8A CPLX2 ALG13 NOP2 NPFFR2 EML4 CEP112 MANBAL PHC3 PARP6
GALNT18 BANP CFDP1 SCAF4 GUSB MRPL32 ATG4B OCIAD1 ULBP2 NUP88 RAB5A PLCG2 BNIP1 PLEKHA3 ZNF155 PPP2CA ZNF140 GP6 GTF3C3 PPIG NPIPB5 C1orf52 ZFP36L2 ATP6V1B2 ZFHX2
TSSC4 PRKAR1A DCPH1 CEP72 TTC19 DPP8 ZNF451 QSOX2 ZCCHC7 CEBPZ ZFAT DDX50 ZC3HC1 DUSP16 CLIC4 DENND4A ZNF227 PTPN2 GZMM BRD1 CNKSR1 AIMP1 PPM1D DCTN4 WDR47
HNRNPL ZFP90 AMMECR1L PARP16 ST3GAL3 CWF19L2 SHLD3 UGDH SH2D3A FAM13B PHLDB3 SLC4A11 PIK3C3 ZBTB6 SPTY2D1 DHRS7B HES7 ZNF3 KYAT3 UBXN6 DMBT1 ZNF787 SLC13A3 CCDC88A PAIP2
USP28 NSUN4 AOC2 CRTAC1 CDK17 TUBA3E ZBTB11 KIF18A SNX11 GORASP1 STOM SCPEP1 IRF2BP2 SLC35A2 WDPCP FNDC3A ZNF570 OXSR1 TTC23 POM121 PDPK1 DNAJC1 RNF103 WDFY3 KCTD2
TAX1BP3 VPS8 KMT5B AQP3 ZCCHC8 CERS2 RBM11 PPP1R42 MCTS1 EZR SLC25A32 DHX37 PYCR2 RLIM NOC3L NR4A1 WDR19 JUP MUL1 CYP20A1 CT45A8 POLR2M WDR75 MKRN1 RNF11
SYTL5 SUGT1 WASHC4 CACNB3 ARMC10 PAXBP1 TRIP12 RHOA TAPT1 UIMC1 ZBTB38 VDAC2 DNAL1 NOXA1 MRPL39 TNRC6C SPPL3 GLB1L3 ITGA5 FBXL6 PDE4C GPBP1 RAP2C FAF2 ARHGAP23
POLR3A RSPRY1 C19orf47 RAB3GAP2 FAM193B TOX4 PTPN1 TCEAL9 SIRT2 MRPS22 COX5A CDKL5 OFD1 GOLGA8B GABRA1 RFK LTB CTDP1 NCOA4 RRN3 RAVER1 ENPP1 PHLPP2 MXD1 PDE2A
NUDT9 HAP1 ATF5 IFT74 CRLS1 NMD3 ZFP30 OXTR METAP2 POLDIP2 TIAL1 VEZF1 VWCE OVCA2 SERINC1 HADHA RBM27 GCLC SLC35F6 LRRC37A3 VPS26A SRFBP1 SOD2 GALK2 TOP3A
ZP3 HCCS POLR2A PLAAT1 TMEM87A ASL XRN1 FOXA3 SRSF6 TOLLIP TMEM260 MOB1B MFSD11 GTF3A GNL3L USP20 CARD18 CFL2 CHMP4B ATF7 ZBTB43 ASXL2 SURF6 KCTD11 RBM15B
NBPF15 VGLL3 MAGEA12 CTNND1 SRPRA ABCF1 BCL7B CTNNA1 ACSBG1 URM1 SLC35G2 DHRS11 ATP10D FOXJ3 HELZ2 ATXN7L3 ELOC RGPD8 GYG1 SLC2A8 HEXB SLC66A1 SART3 ZNF569 STK38L
PPP1R1C PAWR ZC3H3 SPNS1 LCE1E MPZL3 OGFOD1 PPM1E USP43 PRKAA2 TSC2 RCHY1 DOCK3 SGTA IKZF2 ISG20 POM121C CIRSR ELL2 PATJ TRIM9 FOXO3 SLC37A1 ZSWIM6 IGSF1
KHSRP EFL1 DZANK1 SLIRP HOXA9 SFR1 VPS37A MKRN3 TNFAIP8L2-SCNM1 EXOC1 RAPH1 TNFAIP2 CPT1B MICAL3 CMYA5 IST1 CGN RFX5 C1S PRICKLE3 ANKRD12 EPB41L5 SH3BGRL2 AEBP2 ZNF442
NUAK2 DCAF17 HEMK2 SHC2 PRMT3 PLRG1 TRNP1 TBCEL AARSD1 CC2D1B ARMC5 SFTPA2 TOGARAM1 VPS37C GRIN2A NSUN5 KCTD5 ZFP91 GTF2B UBR5 OAZ3 PAGE2 WTAP PLAA CREBBP
PRDM4 EIF3A PPP6R2 ZNF354B AZIN1 TGFBRAP1 TOPORS MARK3 ACTR10 BMP5 OSBP NOCT CHMP2A BTN2A1 SETD7 YAP1 FRMD4A FBLN2 TTC31 MYNN TIPARP ALDH4A1 LCAT VBP1 HSD17B8
ZNF644 STRN3 ARHGEF2 EIF3K NHLRC2 U2SURP POLL AAR2 NDUFB4 MROH8 PEX14 AHCYL2 KBTBD2 CCDC57 SYT14 HACD2 EPOP ZNF280C PRRC2A RCOR1 MARK4 FOXP3 ZNF44 SMARCC1 SLC35F5
PITRM1 TEAD3 UBFD1 INPP1 SLC5A6 SELENOW DHX34 HM13 DSEL SMOX C2orf42 SLTM FKRP LGALSL ARMCX2 KIF3B PDHB RSBN1 C11orf91 MIMS1 MEF2B FBXO8 FAHD1 SMIM26 ANKRD1
CDK11A KANSL3 CCT2 GOLPH3 ZNF226 SKIL NUP58 SINHCAF NUFIP2 LMTK2 TMEM234 SULT1A4 KMT2E LIN52 TRAF4 NR2C2 ALKBH3 CTDSP2 MBIP SLC25A33 MAN2A2 NPAT METTL2A NCAPG GLYR1
ZSCAN21 ZDHHC3 CNTROB NIPAL1 YTHDC1 LARS2 CRYBG3 KIAA0586 ANAPC13 NPIPB6 SYPL1 ACBD3 SLC38A6 TNKS2 DYRK1B ETV4 LCE1B ZNF620 TBC1D22A MAFA BCL2L13 ZSCAN16 ALG12 ARHGDIA MAP1LC3B2
ACTR6 BBC3 TENT5C ATP2A1 PTPRN TMEM200A SMN2 EXOSC9 TBKBP1 CSNK1A1 HPCAL4 ELP2 TRIM39 TMEM184A ENDOV HOXC13 ESRRB CASC3 FSD1L WDR48 CPNE4 CCDC93 VASN CNOT4 RAD52
MATK LATS1 GAA RNF139 AGAP5 TCERG1 NIFK RAB21 PRPF3 DCP2 TNFSF9 SGTB OSCP1 PLEKHF2 ACVR2B DVL2 ABI1 ARL14EP KRTAP11-1 GRIN2C GTF2F1 UNC5D DCAF12 NELFCD XDH
ARHGAP45 MORN2 NAMPT RNF111 CAPRIN1 HADHB BTG1 REXO4 AK6 NPIPB13 HSD17B14 RPP38 ZNF888 ZNF710 ZNF10 NSRP1 KIF13B LTN1 NBPF12 TINAGL1 ZNF772 REPIN1 SLC25A13 HOXA7 ASS1
CNNM2 MRPS30 PARD6B S1PR2 TOX2 ZC3H14 MCCC2 ITPA TXNDC9 PPP2R5E INSL4 DTL CSTF1 POU2F2 ANKRD49 LMAN1 ORC4 MIB1 UBR2 CGB3 CLK3 ZNF682 OARD1 RAB7A NAA30
ZNHIT6 SLCO5A1 FKBPL SGK1 GSK3A ASB7 ZC3H7A PPP4R3A HSPA13 TRIM23 CLTA RRP15 MSX2 TBC1D17 ZNF292 PPP1R12C PIGG KPTN TP53INP2 APPBP2 ARID3A FAM241A QKI SEC23IP PPP1R3C
NME7 ANKRD13C PLEKHH2 PANK2 NGDN ZUP1 ZNF317 CWC22 MKLN1 NOL8 ZNF841 FUBP3 P4HA1 RIC8A VPS13A PAQR3 ZNF641 SLC9B2 SEC14L1 ACVR2A RMP64 MMS19 MAGT1 TSC1 VSIG2
RUNDC1 NCOA1 GAS2L3 RPS2 DZIP3 TYW5 GAK EBAG9 ZNF670 TFPI EMSY NR2C1 GLMN TRIM33 LYPLA2 ESYT1 SLC16A1 P2RX4 EPAS1 ATAD1 GOLT1B NKAP BLOC1S2 CRAMP1 UBN2
ZNF416 USP25 LRRC46 ATP2A2 TUBA3D XRCC5 PPTC7 EXOC6 RGS2 NUDCD3 TRAF3 ZNF484 EEF1B2 RBM15 PCGF1 RABGAP1L MTREX TSC22D3 RBM25 MTMR11 SEPTIN12 ZNF829 LCORL AP4E1 ECT2
RAB5IF OBI1 MRPL50 WDR20 FAM76B VWF MAN2C1 BRD4 MITF COMMD10 CEP135 LNX1 CLPX ZDHHC21 RBPMS ARMCX1 ZC3H4 BPTF ZNF621 TEAD4 NUDCD1 MPP2 PPP2R1B AAAS LRRC41
NFXL1 TRMT10C PYROXD1 SLC35B1 IFT46 ZNF547 ZMAT5 JMY SDE2 SCMH1 ERRFI1 GTSF1 EPC2 ABHD5 ZNF420 FOXO3B ZNF791 DGKD HBA1 MMP28 CLSTN1 SECISBP2L SIX4 ZNF583 UBTD1
BYSL DENND2C VAT1 SUZ12 PPP4R3B NFX1 KIF19 ZNF256 PARG KLHL15 LRRC49 TGFA ZNF77 HYPK TMEM38B SHOC2 ALCAM FBXO33 PRMT5 SLC9A1 BLOC1S3 SLC39A14 STAG3 MICALL2 STARD5
ZNF223 MSRA JMJD1C DCLRE1C EYA1 WDR36 AKIRIN2 FURIN GIGYF2 NKTR KPNA4 USP32 USP33 LAMP2 ELP3 CNIH1 MYLK3 GOSR1 DNHD1 FHAD1 MCPH1 PSMC6 C8orf88 PPP3CC PIGO
NANOS3 GTPBP8 ARL5B ETF1 BAK1 ATP6AP2 VMA12 G6PC3 CAMLG UMPS FRYL TRMT13 NUDT17 DNM1L SNAPC5 RFNG CLCN3 TIGD6 E2F6 CCDC120 IPMK IDH3A NFKBIZ PPP1R12B SYT16
ING3 SPRED1 KCNK5 PPRC1 SPIB EXOC7 MSX1 PSMA1 GPATCH2 BRD8 KLHL21 ZNF211 COPE TRIM4 PSMA3 SRC DBT PUM3 CHN1 DNAJC7 AMOTL2 PIP4K2C ETS1 CACNA1G SULT1A2
PRKCH ZNF274 MYT1 SRP54 SHF EIF3D ANXA3 SNIP1 ABI2 ETFRF1 RALB EIF5B GCC2 SLC60A2 MRTFA ARHGAP22 GIGYF1 SCN3B WRAP53 SLMAP MYO1E PPIH IKZF4 ELOF1 NAA35
TOMM20 SAA2 ITPRID2 RCBTB2 EPN2 SAP30 SLC7A6 OS9 CCDC157 LARP1B CT45A10 PLAGL1 BIRC6 GTF2IRD1 PEX5 GGH MTO1 CHURC1 MINDY3 GTPBP4 SLC36A4 ZFP37 CNTNAP1 RGS20 SART1
CCDC47 ZEB1 ASAP2 VEZT AGRN STRIP2 TM9SF4 COQ8B LRRC8E GLRX2 COQ2 MAPRE3 TPCN1 TMEM70 MED13L INTS8 CREBL2 RGPD1 IFT43 DDX20 ZNF438 MAP7 ASAP3 BTN2A2 PLPP5
ZNF282 MCU ZNF687 CYP7B1 ANKRA2 CRK RALGAPB INPP5K ITCH ZGLP1 ANKS1A MYO18A SETMAR NAPB PELI2 DNAL4 DDR1 NCDN CCDC59 LGALS9 PLXNB1 APOOL ANAPC4 WDR33 CRNKL1
RASD2 CNNM4 BUD13 ATP6V1A ZNF184 ADPRM RANBP2 RTTN GGNBP2 UPF3B PHIP GEMIN2 SH3GLB1 TET2 WWC1 TMA7 RBBP5 MTRR TTLL10 CCDC66 DDRGK1 PLS1 KCTD10 STYX GLCCI1
FER MAP1S SGSH REXO1 NSMF ZNF432 SLC25A38 ZNHIT2 NAGS MCM3AP KMT2C PLCD3 ADIRF RRAGD CDC37L1 CRYBG2 ATXN7 TSPAN4 PAIP2B CCNYL1 KCNT1 TAPBPL BBS12 MPP3 VDR
CSMD1 ATP5MF-PTCD1 GABPB1 VPS41 DNAH14 SH3RF1 ZNF121 USP15 PACSIN2 ANKRD42 MAP3K13 WDR43 CACNB1 PELO MAN2B1 COASY DNAJC27 SHC1 BSDC1 TOP1 NEK2 GSTCD NDUFS1 AP3S2 SWAP70

Link: https://pubchem.ncbi.nlm.nih.gov/compound/132087316
